Set: BG-STK33-55
Species: Homo sapiens
Database: Harmonizome dataset LINCS L1000 CMAP Chemical Perturbation Consensus Signatures
Set type: small molecule perturbation
Association: gene-small molecule associations by differential expression of gene following small molecule perturbation
Measurement: gene expression by L1000 assay

Increased expression (1):
- CDK6 (cyclin dependent kinase 6)

Decreased expression (1):
- TGFB3 (transforming growth factor beta 3)
